Organism: Homo sapiens
Source: CM4AI KOLF21J CRISPRi Gene Perturbation Atlas, Harmonizome

Up-regulated genes (261):
ABCA9, ABRA, ACVR2A, ADGRG1, AKR7L, ANKRD34A, ANKRD40, ANKRD65, APOL3, AQP7, AREG, ARRB1, ARSH, BAHCC1, C16orf78, C1QL2, C6, C6orf15, C9orf152, CALHM3, CAMK2B, CAPN14, CAPN3, CASTOR2, CCDC116,
CCDC195, CCDC198, CCL19, CCR3, CD200R1, CD5L, CEACAM8, CES4A, CHD6, CHRNB3, CLCNKA, CLEC4A, CNGB1, CNTNAP1, COQ6, CPB1, CSDC2, CST11, CTXN2, CXorf58, CYP2D6, DHX58, DISP2, DQX1, DUSP29,
ECHDC1, EDDM3B, EREG, ERFL, EVPLL, EXOC1L, EXPH5, EYA4, F7, FAM131C, FAM151A, FAM180B, FBXO39, FCAR, FCN3, FGR, FOXC1, G6PC1, GAGE10, GAGE12F, GALNTL5, GASK1B, GOLGA8N, GP1BA, GPAT2,
GPR61, GULP1, H4C6, HBG1, HELQ, HEPACAM, HES3, HHLA2, HLA-DMA, HNF4A, HS3ST6, HSD3B7, IGFL3, INMT, IRAG2, IRGC, IRX4, ISM2, ISX, ITGAL, ITGAM, ITGBL1, ITK, KCNE4, KCNJ1,
KCNJ10, KCNK2, KCNN4, KISS1, KLF15, KLHL1, KLHL28, KLK6, LDHAL6B, LEP, LEPROTL1, LPA, LRATD2, LRIT3, LRRC10B, LRRD1, LRRIQ4, LRRN4CL, LRRTM2, LY6H, MAP2, MAP3K20, MCHR1, MCTP2, MEOX1,
MIA, MIP, MLC1, MLN, MMP17, MMRN2, MS4A4E, MTFR1, MUCL3, MYH7, MZB1, N4BP2L2, NGF, NIFK, NLRP3, NPAS4, NPR3, NT5C1A, OGDH, OIT3, OLFML1, OPRL1, OR13A1, OR2A1, OSTN,
OTOF, P2RX1, P2RX6, P2RY4, PACSIN3, PADI1, PCDHA13, PCDHGA9, PCDHGB1, PDCL2, PDE7B, PDGFC, PDK4, PGBD1, PHF1, PHLDB2, PIAS4, PIH1D1, PITX1, PLB1, PLET1, PLOD3, PMCH, PMP2, PNLDC1,
PNLIPRP2, PNPLA2, POU3F3, PRIM2, PRLHR, PRSS50, PTCRA, PTTG2, QRFP, RALGAPA2, RB1, RERE, RGPD1, RGS11, RHOXF2, RNF183, ROM1, RPAP1, RTP3, S100A9, SAMD4A, SAR1B, SCAP, SEL1L2, SELP,
SEPTIN10, SFXN3, SH3TC2, SHOX2, SLC25A52, SLC6A2, SLFN14, SMAD2, SMIM38, SMYD1, SNAPC2, SNX5, SP5, SPATA31A1, SPI1, SPSB3, SST, STOML3, STRA6, SULT1A4, SULT6B1, SYCP1, TAC1, TAF9B, TAGAP,
TAS2R43, TAS2R46, TBC1D15, TERB1, TMEM132C, TMEM235, TMPRSS11D, TNFRSF12A, TNFRSF13C, TNFRSF14, TPPP2, TRAF3IP3, TREML1, TRIM42, TRPV3, TSGA13, TSPAN19, TTLL13, TXNDC8, TYROBP, UGT2B15, ULBP2, UMAD1, USP8, UTRN,
VTN, WDR87, WNT6, YPEL4, ZBED8L, ZC3H12D, ZNF316, ZNF396, ZNF620, ZNF705G, ZYG11B

Silenced gene: FOXD4L5
